Set: acepromazine-4494
Species: Homo sapiens
Database: Harmonizome dataset CMAP Signatures of Differentially Expressed Genes for Small Molecules
Set type: small molecule perturbation
Association: gene-small molecule associations by differential expression of gene following small molecule perturbation
Measurement: gene expression by microarray

Increased expression (99):
- ACKR1 (atypical chemokine receptor 1 (Duffy blood group))
- ADARB1 (adenosine deaminase RNA specific B1)
- AIPL1 (AIP like 1 HSP90 co-chaperone)
- AKT3 (AKT serine/threonine kinase 3)
- APAF1 (apoptotic peptidase activating factor 1)
- APBA1 (amyloid beta precursor protein binding family A member 1)
- APOE (apolipoprotein E)
- APOM (apolipoprotein M)
- ARRB1 (arrestin beta 1)
- ATF7IP (activating transcription factor 7 interacting protein)
- ATP2B4 (ATPase plasma membrane Ca2+ transporting 4)
- ATP9B (ATPase phospholipid transporting 9B)
- BAGE (B melanoma antigen)
- BMP6 (bone morphogenetic protein 6)
- C22orf46P (chromosome 22 open reading frame 46, pseudogene)
- CCDC186 (coiled-coil domain containing 186)
- CCDC71 (coiled-coil domain containing 71)
- CD68 (CD68 molecule)
- CD82 (CD82 molecule)
- CDK13 (cyclin dependent kinase 13)
- CGA (glycoprotein hormones, alpha polypeptide)
- COL11A2 (collagen type XI alpha 2 chain)
- CPPED1 (calcineurin like phosphoesterase domain containing 1)
- CYP1B1 (cytochrome P450 family 1 subfamily B member 1)
- DLC1 (DLC1 Rho GTPase activating protein)
- DPYSL4 (dihydropyrimidinase like 4)
- EFR3B (EFR3 homolog B)
- EPHA5 (EPH receptor A5)
- EPM2A (EPM2A glucan phosphatase, laforin)
- EPN1 (epsin 1)
- FAAH (fatty acid amide hydrolase)
- FAM234B (family with sequence similarity 234 member B)
- FCGR3B (Fc gamma receptor IIIb)
- GPR17 (G protein-coupled receptor 17)
- H4C2 (H4 clustered histone 2)
- HCAR3 (hydroxycarboxylic acid receptor 3)
- HKDC1 (hexokinase domain containing 1)
- HLA-DQB1 (major histocompatibility complex, class II, DQ beta 1)
- HOXD11 (homeobox D11)
- HSF2BP (heat shock transcription factor 2 binding protein)
- HTR1F (5-hydroxytryptamine receptor 1F)
- IKZF1 (IKAROS family zinc finger 1)
- IMPG2 (interphotoreceptor matrix proteoglycan 2)
- INPP4A (inositol polyphosphate-4-phosphatase type I A)
- ITIH2 (inter-alpha-trypsin inhibitor heavy chain 2)
- KCNIP1 (potassium voltage-gated channel interacting protein 1)
- KDM6B (lysine demethylase 6B)
- KRT19P2 (keratin 19 pseudogene 2)
- LAMC3 (laminin subunit gamma 3)
- LDAH (lipid droplet associated hydrolase)
- LEF1 (lymphoid enhancer binding factor 1)
- LILRB3 (leukocyte immunoglobulin like receptor B3)
- LINC00472 (long independently transcribed non-coding RNA 472)
- MAGI2 (membrane associated guanylate kinase, WW and PDZ domain containing 2)
- MIR9-1HG (MIR9-1 host gene)
- MLXIP (MLX interacting protein)
- MST1L (macrophage stimulating 1 like (pseudogene))
- MYOC (myocilin)
- NDUFA2 (NADH:ubiquinone oxidoreductase subunit A2)
- NEU3 (neuraminidase 3)
- NEURL1 (neuralized E3 ubiquitin protein ligase 1)
- NPAP1 (nuclear pore associated protein 1)
- PCDHA5 (protocadherin alpha 5)
- PCDHB3 (protocadherin beta 3)
- PDCD2 (programmed cell death 2)
- PKNOX2 (PBX/knotted 1 homeobox 2)
- PLEKHF1 (pleckstrin homology and FYVE domain containing 1)
- PLEKHG3 (pleckstrin homology and RhoGEF domain containing G3)
- PMS2P3 (PMS1 homolog 2, mismatch repair system component pseudogene 3)
- PPIL2 (peptidylprolyl isomerase like 2)
- PPP4R4 (protein phosphatase 4 regulatory subunit 4)
- QPCTL (glutaminyl-peptide cyclotransferase like)
- RBM34 (RNA binding motif protein 34)
- RECQL5 (RecQ like helicase 5)
- RMND5A (required for meiotic nuclear division 5 homolog A)
- RNASEL (ribonuclease L)
- RND1 (Rho family GTPase 1)
- RPL10L (ribosomal protein L10 like)
- SERHL2 (serine hydrolase like 2)
- SEZ6L (seizure related 6 homolog like)
- SIGLEC7 (sialic acid binding Ig like lectin 7)
- SLCO1C1 (solute carrier organic anion transporter family member 1C1)
- SOX15 (SRY-box transcription factor 15)
- STRN3 (striatin 3)
- SULT1B1 (sulfotransferase family 1B member 1)
- TAT (tyrosine aminotransferase)
- TBCD (tubulin folding cofactor D)
- TDRKH (tudor and KH domain containing)
- TFAP2B (transcription factor AP-2 beta)
- TFAP2C (transcription factor AP-2 gamma)
- TPM3 (tropomyosin 3)
- TSC2 (TSC complex subunit 2)
- TSPAN7 (tetraspanin 7)
- TTLL4 (tubulin tyrosine ligase like 4)
- UPK1B (uroplakin 1B)
- ZNF219 (zinc finger protein 219)
- ZNF280B (zinc finger protein 280B)
- ZNF528 (zinc finger protein 528)
- ZNF529 (zinc finger protein 529)

Decreased expression (97):
- NADSYN1 (NAD synthetase 1)
- LMTK1 (lemur tail kinase 1)
- PTK6 (protein tyrosine kinase 6)
- INO80D (INO80 complex subunit D)
- ERN2 (endoplasmic reticulum to nucleus signaling 2)
- B4GALNT1 (beta-1,4-N-acetyl-galactosaminyltransferase 1)
- NME5 (NME/NM23 family member 5)
- SAMD9 (sterile alpha motif domain containing 9)
- SPRYD7 (SPRY domain containing 7)
- SMR3A (submaxillary gland androgen regulated protein 3A)
- ZNF276 (zinc finger protein 276)
- POLE (DNA polymerase epsilon, catalytic subunit)
- ARHGEF1 (Rho guanine nucleotide exchange factor 1)
- KPNA5 (karyopherin subunit alpha 5)
- GAL3ST4 (galactose-3-O-sulfotransferase 4)
- EDC3 (enhancer of mRNA decapping 3)
- RPL23AP32 (ribosomal protein L23a pseudogene 32)
- CASKIN2 (CASK interacting protein 2)
- LOC257152
- R3HCC1L (R3H domain and coiled-coil containing 1 like)
- CCNO (cyclin O)
- CWF19L1 (CWF19 like cell cycle control factor 1)
- H3C8 (H3 clustered histone 8)
- TUBA3C (tubulin alpha 3c)
- CENPT (centromere protein T)
- MANBA (mannosidase beta)
- MRPL44 (mitochondrial ribosomal protein L44)
- DBNDD1 (dysbindin domain containing 1)
- NBEAL2 (neurobeachin like 2)
- CIDEC (cell death inducing DFFA like effector c)
- LINS1 (lines homolog 1)
- OLFML2A (olfactomedin like 2A)
- GPR19 (G protein-coupled receptor 19)
- AGO4 (argonaute RISC component 4)
- SLC35C1 (solute carrier family 35 member C1)
- ARL15 (ARF like GTPase 15)
- JUNB (JunB proto-oncogene, AP-1 transcription factor subunit)
- TRIM66 (tripartite motif containing 66)
- TMEM132A (transmembrane protein 132A)
- SP1 (Sp1 transcription factor)
- NDP (norrin cystine knot growth factor NDP)
- EGF (epidermal growth factor)
- USP18 (ubiquitin specific peptidase 18)
- USP5 (ubiquitin specific peptidase 5)
- FBXO2 (F-box protein 2)
- AKIP1 (A-kinase interacting protein 1)
- ENTR1 (endosome associated trafficking regulator 1)
- LRRC61 (leucine rich repeat containing 61)
- CYP27A1 (cytochrome P450 family 27 subfamily A member 1)
- NUP62CL (nucleoporin 62 C-terminal like)
- DGKE (diacylglycerol kinase epsilon)
- MICAL3 (microtubule associated monooxygenase, calponin and LIM domain containing 3)
- LY86 (lymphocyte antigen 86)
- ALS2CL (ALS2 C-terminal like)
- PDE12 (phosphodiesterase 12)
- FBXL7 (F-box and leucine rich repeat protein 7)
- CGREF1 (cell growth regulator with EF-hand domain 1)
- ABCA7 (ATP binding cassette subfamily A member 7)
- C1QTNF1 (C1q and TNF related 1)
- H2AC13 (H2A clustered histone 13)
- NPFFR1 (neuropeptide FF receptor 1)
- PRR15L (proline rich 15 like)
- IRF2BP1 (interferon regulatory factor 2 binding protein 1)
- HOXC5 (homeobox C5)
- ASIC3 (acid sensing ion channel subunit 3)
- MOCS3 (molybdenum cofactor synthesis 3)
- CDHR2 (cadherin related family member 2)
- DEF6 (DEF6 guanine nucleotide exchange factor)
- INF2 (inverted formin 2)
- POM121 (POM121 transmembrane nucleoporin)
- ELOVL4 (ELOVL fatty acid elongase 4)
- TBC1D8B (TBC1 domain family member 8B)
- CCZ1B (CCZ1B vacuolar protein trafficking and biogenesis associated)
- ZNF76 (zinc finger protein 76)
- AGMAT (agmatinase (putative))
- HOXB9 (homeobox B9)
- FAM50B (family with sequence similarity 50 member B)
- NTSR1 (neurotensin receptor 1)
- TRMT2A (tRNA methyltransferase 2A)
- CCL27 (C-C motif chemokine ligand 27)
- ZNF606 (zinc finger protein 606)
- PRKAR2B (protein kinase cAMP-dependent type II regulatory subunit beta)
- PLD2 (phospholipase D2)
- ANKRD40 (ankyrin repeat domain 40)
- RNF121 (ring finger protein 121)
- PRB3 (proline rich protein BstNI subfamily 3)
- DDX31 (DEAD-box helicase 31)
- CINP (cyclin dependent kinase 2 interacting protein)
- GUSBP3 (GUSB pseudogene 3)
- KRT4 (keratin 4)
- LOC100127972
- PIK3R2 (phosphoinositide-3-kinase regulatory subunit 2)
- OGDHL (oxoglutarate dehydrogenase L)
- LPAR3 (lysophosphatidic acid receptor 3)
- XYLT2 (xylosyltransferase 2)
- RNF2 (ring finger protein 2)
- IL33 (interleukin 33)
